Cinnarizine
Homo sapiens, Enrichr library LINCS L1000 Chem Pert Consensus Sigs

Set type: genes differentially expressed after treatment with a drug or compound
Resource: https://maayanlab.cloud/sigcom-lincs/#/Download

Up-regulated or higher (243):
ACTB, ADAM9, ADAMTS5, ADCY1, ADGRL4, AKR7A2, ALDH2, AMIGO2, ANKRD10, ANKRD36, APBB2, APLP2, APOLD1, AREG, ARPC1A, ASNS, ASPH, ASPN, BAZ1A, BCHE, CCDC86, CCND1, CCNG2, CD84, CDC20,
CDC7, CDK1, CDK8, CEACAM5, CENPU, CENPX, CITED2, CLCA1, COL6A1, CRLF1, CST3, CSTA, CTSH, CYB5A, CYP26B1, CYTL1, DEFA5, DEFA6, DERA, DESI1, DHRS2, DLC1, DLD, DNAJA3, DNAJB6,
DNMT1, DUOX2, DUSP5, E2F2, ECT2, EFHD2, ENPEP, EPS8, ETFA, EXT1, EZH2, FABP5, FABP6, FAM3C, FASN, FIS1, FKBP11, FKBP4, FOXG1, FRY, GABBR1, GAL, GALE, GCG, GCNT3,
GDF15, GEM, GID8, GINS1, GLS, GNAS, GPATCH8, GPNMB, GPX3, GRAMD4, GSTM3, GTSE1, GUCY1B1, HAUS3, HMGB1, HMGB2, HMGCS1, HMGXB4, HOXA10, HOXC10, IARS2, IDH3A, IGFBP5, IMP3, IMPA2,
ING3, INHBB, INPP5A, IPO5, KDELR3, KIF18B, KRT19, KRT8, LDB2, LEF1, LRBA, LRRC40, LSM2, LSM5, MAD2L1, MAGEA3, MAGEA6, MAOA, MAPKAPK5, MAZ, MCM4, MCM5, MRPL12, MRPS16, MRPS2,
MTERF3, MXRA5, MYC, NBL1, NDP, NDUFA6, NETO2, NID2, NLGN1, NMB, NMU, NOAZFP, NOP56, NOTCH2, NOTCH2NLA, NPTX2, NUP85, NUSAP1, OTUD3, PANK3, PAXIP1, PCDH17, PCLAF, PEX11A, PFDN4,
PLAGL1, PLAT, PMP22, PNMA2, POLE2, POLG2, POLR2F, POLR3K, PPARG, PPIC, PRC1, PRELID3B, PRKAR2B, PRMT3, PROCR, PROM1, PTPRE, PTTG1, RACGAP1, RAMP1, RANBP1, RARRES1, RASSF4, RBM3, RBX1,
REG1A, REG1B, REG3A, RFC3, RGS16, RRM2, RSRC1, RUFY2, S100A14, S100A4, SCD, SEC61G, SERPINB2, SHMT2, SIKE1, SKP2, SLC16A6, SLC19A2, SLC20A1, SLC24A3, SLC26A3, SLC29A1, SLC39A14, SLC39A4, SLC5A6,
SLC7A5, SLCO4A1, SMPDL3A, SMURF2, SPINK4, SPON2, SPRED2, SPRY4, SPTSSA, SQLE, STC1, STK26, STK39, SUB1, SVEP1, TFAM, TFF3, TFPI, TFPI2, TGFBI, TIMP3, TM4SF1, TMEM158, TMEM267, TNC,
TNFAIP6, TOP2A, TPSAB1, TPSB2, TRIB2, TRIB3, TRIO, TSPAN12, TSPAN5, TST, TUBG1, TUBGCP3, TYMS, VCAM1, VEGFA, WASL, ZBTB18, ZWINT

Down-regulated or lower (248):
ADD3, CD52, PLEKHO1, CDC42, BMP6, PEG3, PARP8, GPER1, FBP1, CAPRIN1, WIF1, RAB8B, TCN1, CTSZ, FHOD3, IRF6, ITM2C, STK10, ZFP36, GAB2, KRT5, HOXD1, TAP1, CRIP2, AK4,
PRSS21, STOM, CXADR, BHLHE41, ZW10, OGDHL, SH3BGRL, PAK1, SUPV3L1, GPRC5B, ST6GAL1, ADAM10, SCGB1D2, TUBB6, MX1, MMP10, TRIM22, LEFTY1, SLC22A1, DKK3, TNNC1, CACNA2D2, PRKACB, WASHC4, CTSV,
IFITM1, SLPI, FGFR3, SLC27A2, COPS2, ADAT1, RHOB, CYTIP, ZFP36L2, STAR, F2RL1, FAM171A1, TNIP1, PTTG1IP, BIRC2, GATA6, BBX, ALDH5A1, MPDZ, LTF, JUP, OXTR, SYNM, FEZ1, RHOC,
ZNF423, PLLP, SLC35D2, PBX3, PFKL, GRAMD1C, LAPTM4B, UCHL1, IFI16, SPOCK2, COX7A2L, ZFAND5, CRABP1, SSBP2, DEFA4, ATG3, CCR5, PSMD5, FRMD4B, ZNF395, LPAR6, CDH1, ARPP19, RAB40B, MME,
GPM6B, RETREG1, SCGB2A1, WFDC1, TF, SORL1, CAST, BRD2, METRN, SHB, FOS, NSA2, TMEM59, CD69, DSP, FBXO2, ARG1, BIN1, NDRG1, ETNPPL, SLC39A8, ELF3, AQP3, RABGAP1, DMTF1,
PI3, IL6ST, TOR1A, PTPRZ1, SNX11, SERINC5, ATF3, TSPAN8, VLDLR, HBB, IFRD2, LPL, IKZF1, QDPR, ESR1, PJA2, MYL9, MTUS1, TSPAN1, SYNJ2, PTX3, TACSTD2, AQP9, PDE8B, MFAP3L,
KLF6, CEP57, NEFH, ATP6V0D1, STIMATE, WFDC2, LYPD1, DCN, CDK18, EEIG1, TPD52L1, DAXX, IFIT3, PLEKHB1, ATP6V1D, DYRK3, TP63, NMI, TPM2, MTCH1, KLF2, ACTG2, DGLUCY, OPTN, EPB41L4B,
PPP1R13B, EVI2A, ERP44, NDNF, TGFBR2, BCL2A1, CYP4B1, YPEL5, CRYAB, CYP2A6, PCSK1N, PER3, ZNF91, DNAJA1, ANXA1, ERAP2, KIF5C, MFAP2, PPA1, VNN1, SNCA, MMP1, LTB, HDAC9, LGALS3BP,
CCNG1, CAPN3, COL4A5, PODXL, MXI1, RIPK4, NEBL, PSMB8, CLIC5, APLP1, DLK1, TDO2, AUTS2, ABCA8, BCAS1, CCL5, SERINC3, PMP2, KRT14, LBH, MYRF, LRRN3, IFIT1, CLEC2B, SPP1,
LASP1, RRAS2, HSPA5, JUN, RALGDS, PLIN3, EPCAM, DYNC1I2, MAP2K6, CSRP2, TRIM29, CFI, CASP1, COL17A1, TCIRG1, HSPA2, CALML3, KRT15, DNAJB2, TGFBR3, ZNF586, ALCAM, CYCS
